Experiment: ELK1 KD HUMAN GSE34589 CREEDSID GENE 2863 DOWN
Species: Homo sapiens
Database: ChEA3 benchmark signatures
Content: genes that go down after a single transcription factor is knocked out, knocked down or overexpressed (GEO study)

Genes (309):
ACKR3, ACYP2, ADAM2, ADAMTS1, ADAR, ADI1, ADRA2A, AIDA, AK3, ALDH9A1, AMD1, AMIGO2, ANAPC11, ANAPC5, ANKRD20A9P, ANXA5, AR, ARF4, ARHGEF26, ARL6IP1, ARMC1, ARPC2, ATG3, ATP1B1, ATP2B1,
ATP2B1-AS1, ATP6V0C, ATP6V1E1, AUH, B2M, BCHE, BEX2, BEX3, BMI1, BROX, BTBD1, BTG1, CALD1, CAMK2N1, CAPNS1, CBX4, CCDC59, CD63, CD99, CDH1, CDIPT, CDK19, CDK2AP1, CFL1, CHMP4B,
CIAO2B, CIRBP, CNPY2, COBL, COPS5, COX6C, CPNE3, CREBL2, CTBP2, CTBS, CWC15, DAZAP2, DCAF6, DEGS1, DEK, DHRS13, DNAJA1, DSEL, DUT, DYNC1I2, DYNLT1, DYNLT3, EDF1, EFCAB11, EFNA5,
EFR3A, EIF1B, EIF4A2, ELOB, ELOVL5, EMB, EMC4, EPB41L4A-AS1, ERH, FBXL17, FBXO9, FOLH1, FOXO3, FTL, GALNT3, GASK1B, GATA2, GCHFR, GDI1, GNAS, GNB1, GNG5, GOLGA6L5P, GSTM3, GSTO1,
GTF2B, H1-0, H2AC6, H2AJ, H2AZ1, H3-3B, H3P6, HACD3, HIBADH, HINT1, HLA-C, HMGN2, HMGN3, HNRNPA0, HNRNPK, HOXB13, HOXC6, HSP90AA1, HSP90AB1, HSPA1B, HSPB1, ID1, IFITM2, IFITM3, IGFBP3,
IRF2BPL, ISCU, ITM2B, KLHDC2, LAMP2, LAMTOR1, LAMTOR4, LAPTM4A, LAPTM4B, LINC01003, LRRN1, LSM1, LSM3, LUZP6, MAFB, MAGED1, MAOA, MAP1B, MAPK6, MARCKSL1, MB, MEA1, MGST2, MIEN1, MME,
MORF4L1, MRPL27, MRPL36, MRPS21, MRPS33, MYD88, MYH10, MYL12A, MYL12B, MYL6B, NAA38, NCOA4, NDUFA1, NDUFA11, NDUFA13, NDUFAF3, NDUFAF4, NDUFB9, NDUFC1, NEK7, NFIX, NFKBIA, NIPSNAP3A, NKX3-1, NOA1,
NOP10, NUCKS1, OAZ1, OCIAD2, OIP5-AS1, OPRK1, OST4, PDCD10, PDZD11, PEBP1, PEG3, PGK1, PGRMC1, PIGP, PIGY, PIK3R1, PLA2G2A, PMS2CL, POLR1D, POLR2I, POMP, PPFIA2, PPP1CC, PPP3CA, PRKACB,
PSAP, PSMB4, PSMD10, PTPRF, PTRHD1, PURA, RAB13, RAB5A, RAB6A, RAB9A, RAP1B, RASSF3, REEP5, RLN1, RNASEK, RNF6, ROMO1, RPL17, RPL27, RPL34, RPL39, RPL41, RPL7L1, RPS13, RRAGA,
SCP2, SEC11C, SELENBP1, SELENOF, SELENOK, SELENOM, SELENOS, SELENOW, SERF1A, SERF2, SERINC3, SETD7, SHTN1, SLC30A4, SLC35A5, SLC38A2, SLC44A1, SMAP1, SMIM10L2B, SMIM20, SNAPIN, SNHG19, SNRPG, SNURF, SPATA20,
SPINT2, SPON2, SQOR, SRP14, SSR1, STEAP1, STEAP2, SVIP, SYT4, TAX1BP1, TBCA, TBCB, TBL1XR1, TCEAL3, TCEAL4, TERF2IP, TFPI, TIMMDC1, TIMP2, TMBIM4, TMBIM6, TMEM126A, TMEM14A, TMEM184C, TMEM205,
TMEM230, TMEM263, TMEM38B, TMEM9, TMSB4X, TOMM7, TSC22D1, TSG101, TSPAN13, TSTD1, TTC3, TUBB3, TUBB4B, UBA3, UBE2E3, UBL5, UBQLN2, UGT2B17, UQCRQ, USP54, UXT, VCY, WAC, WDR82, WDR83OS,
YTHDF2, YWHAE, YWHAQ, YWHAZ, ZFAS1, ZG16B, ZIC2, ZNF217, ZNHIT3
